Organism: Homo sapiens
Source: Enrichr library LINCS L1000 Chem Pert
Set type: genes differentially expressed after treatment with a drug or compound
Resource: https://clue.io/

Up-regulated or higher (20):
- ITIH3 (inter-alpha-trypsin inhibitor heavy chain 3)
- DENR (density regulated re-initiation and release factor)
- PROS1 (protein S)
- ZNHIT3 (zinc finger HIT-type containing 3)
- ZNHIT6 (zinc finger HIT-type containing 6)
- L1CAM (L1 cell adhesion molecule)
- PLXNA1 (plexin A1)
- GNAI2 (G protein subunit alpha i2)
- COX7C (cytochrome c oxidase subunit 7C)
- ZNF787 (zinc finger protein 787)
- ZNF783 (zinc finger protein 783)
- ZNF79 (zinc finger protein 79)
- ZNHIT2 (zinc finger HIT-type containing 2)
- KYAT3 (kynurenine aminotransferase 3)
- IDUA (alpha-L-iduronidase)
- IKBKB (inhibitor of nuclear factor kappa B kinase subunit beta)
- SLC26A1 (solute carrier family 26 member 1)
- SPINK2 (serine peptidase inhibitor Kazal type 2)
- GINS1 (GINS complex subunit 1)
- LAMB4 (laminin subunit beta 4)

Down-regulated or lower (8):
ADGRB1, CLCNKB, CPOX, DSG2, NUP93, P4HA2, PPP1R9A, SMARCA4

Gene list: CPC010 VCAP 24H-6-azauridine-10.0
